Set: Genes Up-Regulated In Neuro2a Htt72Q-ni Vs Htt72Q-i PMID28743452
Species: Mus musculus
Database: Enrichr library HDSigDB Mouse 2021
Study: PMID:28743452
Set type: gene signatures collected for Huntington's disease research
Resource: https://www.hdinhd.org/

Genes (529):
Larp4, Dstyk, Cep250, Fanca, Ski, Pcdhgc3, Ctso, Sox8, Zcchc24, Xtbd1, Capza2, Col14a1, Cyth3, Bst2, Emid1, Pfas, Slco3a1, Kif18b, Oip5, Pign, Hlx, Itgb3, Wdhd1, Blm, Tipin,
Tcf4, Myb, Vav2, Tmem108, Cdca8, Kif11, Nsl1, Nlk, Agfg2, Ppp1r9b, Dag1, Chn2, Dock10, Tcf19, Cthrc1, Ptn, Dkk1, Minar2, Itga1, Gpr22, Foxk2, Itgb4, Cdc6, Xkr7, Gca,
Prtg, Mis12, Igfbp5, Fnbp1, Slc36a1, Canx, Pole, Klf10, Wdr6, Disc1, Phox2a, Tead1, Slco2b1, Ccna2, Rpa1, Phactr2, Mical2, Nptn, Sctr, C1qtnf1, Unc5c, St3gal4, Klf12, Emilin1, P4ha3,
Rrm2, Nedd9, Chsy1, Samd5, Prkca, Arhgap19, Top2a, Klhdc10, Rhobtb2, Itprid2, Maml2, Fam13c, Adcy6, Rragd, Abat, Atp1a1, Sapcd2, Polr2a, Camk2a, Scarb2, Spag5, Npy, Gm2a, Tonsl, Phc3,
Myof, Lrrn3, Arhgap18, Tle6, Mgme1, Pcp4, Eng, Pnpla7, Fam20b, Mypop, Mybl2, Fzd4, Fbln1, Nacc2, Ccdc92, Gbp7, Purb, Cd9, Ass1, Cplx2, Efna5, Sgsh, Pdlim2, Gsn, Tnik,
Slc9a1, Paxip1, Neo1, Bcor, Nbeal2, Rad54l, Lin54, Mxra7, Limch1, Tmtc2, Cenpb, Aurkb, Dnmt3a, Nmral1, Lrrc75b, Cdca3, Aldh4a1, Pde4a, Trps1, Cdca2, Igsf3, Ptgs1, Cbfb, Bace2, Zfpm1,
Hspa12a, Slc25a51, Ndc80, Srgap3, Camsap3, Cux1, Igfbp4, Skp2, Cdc27, Parpbp, Abca1, Chrna5, Crat, Acap2, Uhrf1, Atad2, Kremen1, Ak1, Abhd8, Fam168a, Garem2, Zbtb38, Fxyd5, Milr1, Dkk3,
Radil, Epha8, Fam163a, Olfml3, Mcm2, Syt6, Cavin3, E2f1, Bnc2, Pmel, Tmod2, Dtl, Jup, Ccne2, Tsc22d1, Kifc5b, Rarg, Creb3l2, Mttp, Ash1l, Crhr1, Plxnc1, Tmem64, Tbx2, Hsf4,
Clspn, Bambi, Ckap2l, Fgd2, Faap20, Tango2, Tbck, Lima1, Dbf4, Metrn, Tnrc6b, Prr14l, Rrm1, Asph, Prdm8, Fzd7, Atad5, Cdc25a, Mki67, Arvcf, Tmem131l, Brca1, Slc31a1, Ivd, Mylip,
Srebf1, Stra6, Ppp1r10, Haus1, Ect2, Clvs1, Golm2, Nfib, Msh6, Kcnab1, F5, Chaf1b, Ssr3, Gcnt4, Slc40a1, Esco2, Ncoa3, Aebp1, Parp14, Chst11, Spc25, Sobp, Trim25, Arhgap11a, Chaf1a,
F2rl2, Lamb2, Foxm1, Chrnb4, Tle5, Idh2, Slc15a5, Trib2, Elfn1, Ccnf, Cyp26b1, Zbtb2, Adam19, Dtx3l, Ogdh, Smc4, Espl1, Slc25a10, Lhx2, Abhd2, Stat5a, Vwf, Net1, Iqgap2, Mcm6,
Rad21, Gins2, Cbfa2t3, Trerf1, Pbk, Stard13, Fancd2, Ccn4, Id4, Slit3, Pls3, Lix1, Bahcc1, Slc47a1, Cep131, Fzd5, Fstl1, Nuak1, Mpdz, Tmem229b, Knstrn, Enpp3, Tmeff2, Prrc2a, Deptor,
Tbx20, Trim21, Pwwp3a, Oas2, Xpo1, Scarb1, Gabpb2, Cdk18, Gpnmb, Ubap2, Ppm1l, Hipk1, Chtf18, Smc2, Mdc1, Mfng, Pclaf, Sipa1l2, Tle3, Rapgef5, Dpysl5, Enpp1, Ggt5, Abcc3, Hmmr,
Atxn10, Loxl3, Inppl1, Lgals3bp, Cdon, Fign, Mxd1, Them6, Nxpe3, Pde4b, Ago2, Faim2, Col4a1, Vegfc, Lgals9, Icam2, Slc29a1, Cep68, Nr1d2, Smad2, Mab21l2, Plce1, Tmem106c, Bok, Lnpep,
Haspin, Mtap, Vat1l, Ngfr, Irs2, Spry1, Tinagl1, St3gal2, Pdzd2, Cdk1, Ccdc18, Frmpd1, Pcyox1, Fam117a, Mx2, Nusap1, Gpr146, Adamtsl2, Irf7, Cavin2, Runx3, Sh3pxd2b, Lrr1, Tshz2, Ktn1,
Itm2b, Foxp1, Dixdc1, Cd47, Igf2bp3, Ddx60, Pcdhac2, Podxl, Fbxo5, Ston1, Cxxc4, Dpysl3, Prc1, Axl, B4galt5, Tpbgl, Fam89a, Mpst, Bgn, Sorbs3, Bmpr1a, Gucy1b1, Ncapg, Lratd2, Pip5k1c,
Pdlim5, Hdac9, Mogat2, Fgf1, Abcd1, Nrsn1, Usf3, Cbx6, Disp1, Eml1, Synj1, Dhfr, Pltp, E2f7, Ppfibp2, Rapgefl1, Sccpdh, Rtkn2, Mcm10, Csf1, Kif23, Schip1, Rnd2, Garem1, Arl6ip1,
Necab1, Sgo1, Crkl, Ino80d, Fmr1, Zfp41, Cbx5, Bcan, Mis18bp1, Mbnl1, Mcm4, Narf, Col16a1, Iqsec1, Plxna1, Wwc2, Unc5a, Poc5, Myo5a, Olfm1, Tbc1d14, Coro2b, Sparc, Brca2, Cdc45,
Tmem209, Hgh1, Plxna4, Cnr1, Itga5, Scn9a, Aldh2, Syt1, Pecam1, Arrdc3, Nr1d1, Pdpk1, Tef, Cln6, Mest, Ank3, Chd2, Ptprr, Tk1, Ptk7, Prickle2, Jpt2, Rassf8, Rad18, Tmem176a,
S100a11, Mmp11, Dgki, Bcap31, Nfic, Mavs, Galnt12, Snrk, Ep300, Fkbp10, Chrna3, Mecp2, Tnrc18, Loxl2, Vkorc1l1, Pml, Tnnt2, Tmem179, Ubtf, Arhgap45, Zwilch, Tex2, Selenbp1, Fignl1, Itga8,
Kif2c, Mtfr2, Marchf2, Dcbld2, Cavin1, Tgfbr1, F2r, Cdh17, Ctdsp2, Exoc4, Asf1b, Mob1b, Isoc1, Sohlh2, Eif2ak2, Glo1, Jade2, Prkci, Mis18a, Ablim1, Nrxn3, Mcm5, Dlgap5, Rgs3, Nav1,
Ppat, Pou6f2, Plekhg5, Pcolce
